K562 DACINOSTAT 100NM 24H
Homo sapiens, Enrichr library Sciplex Drug Perturbation Signatures 2025

Set type: genes differentially expressed after treatment with a drug or compound
Resource: https://jaspar.elixir.no/

Up-regulated or higher (499):
AAK1, AAMDC, ABCB9, ABHD17B, ABHD3, ABTB2, ACAD10, ACAP2, ACD, ACSBG1, ACSL3, ACTG1, ACYP2, ADARB1, ADGRL1, AGO3, AGPAT4, AGR2, AHCYL2, AK1, AKAP13, AKIRIN1, AKT3, ALAS1, ALDOC,
AMN1, ANKRD13A, ANKS1A, ANO10, APBB2, APLP2, ARB2A, ARHGAP26, ARHGAP9, ARHGEF3, ARID3B, ARID4A, ARID4B, ARIH1, ARL15, ARL8B, ARMC9, ATG2A, ATOSA, ATP13A2, ATP1B1, ATP1B3, ATP2B1, ATP2B4, ATP6V0A1,
BACH2, BBS9, BCAR3, BCAS3, BCKDHB, BLTP1, BLTP2, BMAL2, BMP2K, BSG, BTBD9, BTG1, CA12, CALN1, CALR, CALU, CAMK1D, CAMSAP2, CAMTA1, CASK, CATSPERG, CBFA2T2, CBR4, CCDC88A, CCNYL1,
CCS, CCSER2, CDC14A, CDK19, CFAP299, CHORDC1, CLASP2, CLCN3, CLEC16A, CLIC4, CLIP2, CLSTN1, CLTCL1, CMIP, CNNM2, CNOT10, COL1A1, COL26A1, COTL1, COX6A1, CPEB4, CREB3L2, CRISPLD2, CSPP1, CSTPP1,
CTNNA1, CTSB, CTSD, CTTNBP2NL, CYFIP2, CYRIA, CYTH3, DCAF10, DDX60L, DENND2C, DENND4A, DHTKD1, DIPK1A, DLGAP3, DMD, DNAH14, DNAJC1, DNAJC6, DNM1, DNM2, DNM3, DOCK4, DOP1B, DPF3, DYNC1H1,
ECE1, EEF2, EGFL7, ELL2, EML4, EPB41L2, EPB41L5, ERC2, ERO1B, EVI5, EVI5L, EXOC1, EXOC2, EXOC6B, EXT1, EXTL3, FAM107B, FAM117A, FAM234A, FAM53C, FAR1, FBXL18, FBXL2, FBXL20, FCHSD2,
FGD6, FGGY, FKBP5, FLNA, FLNB, FMN1, FMNL2, FN1, FRYL, FYN, GALNT10, GALNT18, GALNTL6, GARRE1, GATAD2B, GFOD2, GIPC1, GLCCI1, GM2A, GMCL1, GMDS, GMPR, GNAI2, GNG7, GOLGB1,
GOLM2, GPATCH2L, GPR137C, GPR155, GRN, H2AC6, H2BC15, H2BC5, H2BC8, H4C8, HABP4, HADHB, HDAC1, HERC4, HIBCH, HIP1, HIVEP3, HOMER1, HOMER2, HSDL2, HSP90B1, HYCC1, IER3, IGF2R, IL6ST,
INTS6, ITM2C, ITPR2, ITSN1, JARID2, JPT1, JUP, KANTR, KCNAB1, KDM4B, KDM5B, KIDINS220, KIF13B, KIF1B, KLHL29, KREMEN1, KRT18, LAMP2, LARGE1, LGR4, LIMA1, LLGL2, LMBR1, LMTK3, LOC112694756,
LPCAT3, LPXN, LRPPRC, LTO1, LUZP1, MACO1, MAGT1, MANBA, MAP3K3, MAP7, MAPK1, MAPK8, MAPKAPK2, MARK4, MAST3, MBD5, MCU, MED27, MEGF9, MFGE8, MFSD12, MGAT5, MICAL3, MICU1, MIGA2,
MKNK1, MLF1, MMUT, MPP2, MPZL1, MRTFA, MTM1, MTMR14, MUC5B, MYCBP2, MYLIP, NABP1, NARS2, NBEAL1, NEK1, NEK7, NFAT5, NFE2L1, NKTR, NLK, NME7, NOSIP, NPC1, NPL, NSD3,
NSMCE2, OS9, OSBPL6, OSBPL8, OSBPL9, OXNAD1, OXR1, PABPC1, PACSIN2, PBX4, PCBP3, PCCA, PCMT1, PCYOX1, PDLIM5, PEAK1, PGM2L1, PI4KA, PIGN, PIK3C2A, PIKFYVE, PKM, PLD3, PLEC, PLEKHH2,
PLEKHM3, PLIN5, PNPLA8, POLH, POLK, POLN, PPCDC, PPFIA1, PPFIBP1, PPIL2, PPM1B, PPM1E, PPM1G, PPP1R13B, PPP1R21, PPP3CA, PRELID2, PRIM2, PRKD2, PRKN, PTGES2, PTPN1, PTPRS, R3HDM1, RAB11FIP1,
RAB3B, RAB7A, RABGAP1, RABGAP1L, RACK1, RAD9A, RALGAPA2, RALY, RANBP10, RAPGEF2, RASA2, RERE, RHPN2, RNF13, RNF138, RNF216, RNGTT, ROCK2, RPAP2, RPL28, RPL37, RPL37A, RPS14, RPS19, RPS27,
RPS6KA5, RPS6KC1, RRBP1, RSRP1, RSU1, RTF1, RUNX1, SACK1D, SAMD8, SAP130, SARAF, SBF2, SCAP, SDCCAG8, SEL1L, SENP5, SEPTIN6, SERINC1, SERINC5, SERP1, SERPINB9, SERPINE1, SERTAD2, SESN1, SESN2,
SESN3, SETD5, SFTPA2, SGPP1, SH3PXD2B, SIPA1L3, SKAP2, SKP1, SLC12A2, SLC20A1, SLC22A23, SLC25A12, SLC30A9, SLC31A1, SLC39A6, SLC39A9, SLC9A1, SMIM14, SMYD3, SNAP29, SND1, SNX29, SORBS1, SPAG9, SPATA17,
SPIDR, SPIRE1, SPTAN1, SPTBN1, SRGAP2, SRGAP2C, SRP54, SRPK2, SRRM3, SSBP2, SSBP3, STAT1, STAT2, STAT3, STIM2, STK17A, STK17B, STK24, STK4, STX12, STYXL1, SUCO, SWI5, SYAP1, TAF12,
TANC2, TAOK3, TASP1, TEAD1, TENM1, TESK2, TFF1, TGFB1, TMCC1, TMEM120B, TMEM135, TMEM245, TMEM38A, TMEM41B, TMEM65, TNFRSF10B, TNIK, TNK2, TNRC6B, TOM1L2, TOP6BL, TOR1B, TP63, TPM3, TPST1,
TRAPPC8, TRAPPC9, TTBK2, TTC23, TUBA1C, TUSC3, TXNIP, TYW1, TYW1B, UBAP2, UBE2H, UBE4A, UBL4A, UBR3, UFD1, ULK4, USP33, USP39, USP49, USP8, USP9X, VCL, VDAC2, VMP1, VPS53,
VPS8, WDFY2, WDPCP, WDR37, WDR44, WDR45, WDR47, WDR59, WDR70, WDSUB1, WIPF2, XRRA1, YIPF4, YPEL1, ZBTB20, ZCCHC24, ZCCHC7, ZER1, ZFAND3, ZFAND6, ZKSCAN1, ZNF440, ZNF627, ZSWIM6

Down-regulated or lower (498):
AARS1, ABCC4, ABL1, ABO, ACACA, ACSM3, ACTR3C, ADAMTS14, ADAMTS3, ADGRB3, ADGRV1, ADNP, AFG3L2, AGAP1, AGO2, AIG1, AKAP9, ALDH1A2, ANK1, ANK3, ANKRD11, ANKRD17, ANTXR2, AP2B1, AP3B1,
ARHGAP11B, ARHGAP24, ARHGAP6, ARID1A, ARID1B, ARRB1, ASCC3, ASH1L, ASPM, ATRX, ATXN2, ATXN7L1, BAZ1A, BAZ1B, BAZ2B, BCAT1, BCCIP, BCL2L1, BICRAL, BIRC6, BLTP3A, BPTF, BRAF, BRCA1, CAPN2,
CAPRIN1, CAPZA1, CARD11, CASS4, CBFA2T3, CCNY, CCT3, CD2AP, CDC27, CDC42BPA, CDK6, CDKAL1, CENPF, CEP350, CFH, CHD4, CLIC1, CLOCK, CLTC, CMC4, CNKSR3, CNST, COMMD10, COMT, COX8A,
CPED1, CR1L, CREB1, CREBBP, CRKL, CRPPA, CTBP2, CTCF, CTSC, CUL1, CUL5, CUX1, CYFIP1, CYRIB, DAPK1, DARS1, DDX17, DDX56, DDX6, DEAF1, DENND1A, DHX15, DIAPH1, DIAPH3, DIP2B,
DLG5, DNA2, DNAJC11, DNAJC2, DNAJC7, DNMT1, DOCK11, DOCK8, DSG2, DYRK1A, E2F3, ECPAS, EDARADD, EEF2K, EIF2S2, EIF2S3, EIF3A, EIF3B, EIF4B, EIF4G1, ELF2, ELOF1, ELOVL6, ENO1, ENOSF1,
ENPP3, EPB41, EPC1, EPC2, EPRS1, ERBIN, ESYT1, ESYT2, EXOC4, EXOC6, EZH2, FAF1, FAM120A, FAM13A, FAM171A1, FAM178B, FAM193A, FAM222B, FANCI, FBXL13, FBXO28, FDPS, FGF13, FHIT, FNBP4,
FNDC3B, FOXP1, FUBP1, FXYD5, GAB2, GABRE, GABRG3, GALNT5, GAPVD1, GART, GBE1, GCN1, GDA, GFPT1, GNAQ, GNB1, GNGT1, GNPDA1, GOLGA4, GPBP1L1, GRAP2, GSE1, GTF2I, GTF2IRD1, HACD3,
HBG1, HBG2, HDAC2, HDLBP, HECTD4, HELZ, HIC2, HIPK2, HIVEP1, HMBOX1, HMGA1, HNRNPF, HNRNPR, HNRNPU, HNRNPUL1, HSP90AA1, HSP90AB1, HSPA9, IARS1, IGF2BP1, IGF2BP2, IGF2BP3, ILF3, IMMP2L, ITGA5,
JAK2, JMJD1C, KANSL1, KCNQ5, KDM2A, KDM3B, KDM4C, KIF13A, KIF2A, KIF2C, KLHDC10, KMT2A, KMT2E, KPNB1, LARP1, LARS1, LATS1, LBR, LCOR, LDLR, LIMS1, LIN28B, LIN9, LRCH3, LRIF1,
LRP12, LRRC61, LRRC8B, LYN, MACC1, MACF1, MAML2, MAP3K20, MAP3K5, MAP4, MAP4K4, MARCHF3, MARCHF6, MARCHF7, MAU2, MBNL1, MCAM, MED12, MED13, MEF2C, MEIS2, METTL16, MKI67, MKLN1, MLLT10,
MMS22L, MOB1B, MRPS18B, MSI2, MSN, MTDH, MTHFD1L, MTREX, MUSK, MYB, MYO18B, MYO1D, MYO3B, NAA25, NAP1L1, NBAS, NCKAP1, NDUFS1, NETO2, NF1, NFATC2IP, NFIA, NIBAN1, NMU, NOL4L,
NPLOC4, NR3C1, NSD1, NSD2, NUCKS1, NUP107, NUP153, NUP205, NUP210, NUP214, P2RX1, PA2G4, PAN3, PCDH9, PCSK6, PDE3B, PDIA6, PDS5A, PDSS2, PHF19, PHKB, PICALM, PIEZO1, PIK3CB, PKN2,
PKP4, PLAGL1, PLCL1, PLEKHA5, PLEKHM2, PMEPA1, PPIG, PPP1R9B, PPP2R2A, PPP2R5C, PPP3CC, PPP4R1, PRKCA, PRKCB, PRKCSH, PRKDC, PRRC2A, PRRC2B, PRRC2C, PSMA1, PSMD5, PTBP2, PTBP3, PTH2R, PTK2,
PTP4A2, PTPN7, PTPRB, PTPRC, PTPRJ, PUM1, PUM2, PUS7, QKI, RANBP9, RBBP4, RBM15, RBM33, RBM39, RBM6, RBMX, RCOR1, RCSD1, RELN, RESF1, RFWD3, RHAG, RHD, RHOH, RICTOR,
RIPOR3, RLF, RNASE3, RNF157, RNF217, RORA, RPLP2, RPN2, RPRD2, RPS6KA3, RSF1, RSRC1, SACK1A, SAMD4A, SAMSN1, SATB2, SBNO1, SCAF8, SCAND3, SCARB1, SCMH1, SCN9A, SEC14L1, SEC31A, SELENOI,
SENP6, SEPTIN9, SETD2, SF3A3, SH2B3, SIK3, SLC20A2, SLC25A21, SLC25A37, SLC38A1, SLCO2B1, SLMAP, SLTM, SMAD3, SMARCA4, SMARCC1, SMCHD1, SMIM44, SNX9, SON, SOS1, SPG11, SPRED2, SREBF2, SRP72,
SRRM1, SRRM2, SRSF4, ST3GAL2, ST6GAL1, ST8SIA6, STAG2, STAT5A, STAT5B, STAU1, STEAP1B, STRN3, STXBP5, SUSD1, SYNJ2, TAC4, TAF2, TASOR2, TBL1X, TBL1XR1, TCF12, TET1, TFCP2, TFPI, TFRC,
THADA, THRAP3, TIAM2, TIMP1, TLK1, TLN1, TMBIM6, TMC6, TMEM116, TMEM181, TMEM63A, TMOD3, TNFAIP8, TNPO2, TNPO3, TNRC18, TOP2A, TPR, TPST2, TPX2, TRIM56, TRIP12, TRPC4AP, TRPM7, TTC28,
TTC7B, TUBB, U2SURP, UBE2E1, UBE2G2, UBE2Q2, UBE4B, UBR4, UBR5, UBXN4, UIMC1, UNC13D, UQCRH, USP15, USP24, USP3, USP32, USP47, USP6NL, VAPA, VARS1, VKORC1L1, VPS13B, VPS13D, VWDE,
WAC, WDR4, WNK1, WRN, WTAP, XPO1, XPO5, YARS1, YES1, YY1AP1, ZBTB38, ZC3HC1, ZDHHC14, ZEB2, ZFPM2, ZMYND8, ZNF146, ZNF292, ZNF451, ZNF609, ZNF638, ZNF644, ZNRF1
